Organism: Homo sapiens
Source: Enrichr library LINCS L1000 Chem Pert
Set type: genes differentially expressed after treatment with a drug or compound
Resource: https://clue.io/

Up-regulated or higher (213):
SLCO4A1, ADGRE5, WNT5A, GPER1, ARC, BEX1, GATA3, DUSP5, PRG2, EMP3, GLRX, EZR, TFPI, CCN1, CEACAM6, EGR4, IER3, MAP1LC3B, RHOB, BAG3, KDM5A, HECA, FOSL2, HMOX1, KDM3A,
ATF3, HLA-E, FOLR1, CDKN1C, GPRC5A, DLC1, TMEM45A, RSRC2, FOS, NUP58, KDM6B, BTG2, H2BC12, PENK, HBEGF, CTSZ, RCAN1, BNIP3L, JUN, PTPN12, ID1, ARL4C, KLF10, AMACR, TIPARP,
PPP1R2, EEF1A2, SERINC1, CLDN4, PHLDA1, APPBP2, SIK1, IER2, DLX2, SAT1, MT1M, CCN2, CD200, RND3, ZNF274, IER5, HSPB8, ZNF331, PLAUR, GATA2, KAT6B, PFKFB3, GADD45B, DUSP1, EGR1,
CD69, IL7R, IL6ST, PPP1R15A, GEM, H2BC8, INSIG1, PTP4A1, BHLHE40, EGR3, UBE2B, HSPA1A, EPHA2, RIOK3, CYLD, DUSP2, CEMIP2, KLF4, IFRD1, AQP1, MIR22HG, FERMT2, IGL, GNG12, RBP4,
DDIT4, ODC1, OSER1, SOCS3, ADAMTS1, PLA2G2A, ZFP36, LYZ, RGS2, GDF15, TUBB2A, WSB1, CITED2, TUFT1, TUBB6, TSC22D2, CDKN1A, PPARG, FILIP1L, SFN, DDIT3, CD55, JUNB, CSRP2, FHL1,
RNMT, AVPI1, MAFF, RUBCNL, NR4A1, GNPDA1, JUND, CHIC2, JMJD6, SERPINB5, GADD45A, GABARAPL1, SLC2A3, MAP3K8, MAPKAPK2, EIF5, YPEL5, ENPP2, S100P, HSPD1, MMP19, WIF1, LDLR, HCAR3, FOSL1,
DUSP3, TBX3, SPAG9, FHL2, ACKR3, MYC, EFNB2, RGS1, KLF2, TGIF1, ARID5B, SH3BP5, DNAJB2, HSPH1, KLHL24, TIMP3, ADM, FRS2, CRYAB, KHDC4, ID2, CHAC1, PER1, RYBP, NR4A3,
MCL1, DUSP14, SERPING1, CCNL1, HBB, NR4A2, G0S2, MICB, HSPA6, DNAJB1, IFITM1, SGK1, VEGFA, PXDC1, COTL1, CYTH1, KLF6, TRIB1, ID3, SATB2, CST7, COQ10B, ELL2, EMP1, UGCG,
PPM1D, SLC20A1, LIF, BTG1, MAOA, MXI1, LBH, FOSB, IL6, CTH, PHGDH, PHLDA2, ME1

Down-regulated or lower (92):
- ADO (2-aminoethanethiol dioxygenase)
- AKR7A2 (aldo-keto reductase family 7 member A2)
- ALDH1A1 (aldehyde dehydrogenase 1 family member A1)
- ALDH3B2 (aldehyde dehydrogenase 3 family member B2)
- ANXA4 (annexin A4)
- APOH (apolipoprotein H)
- ARHGDIB (Rho GDP dissociation inhibitor beta)
- ASPN (asporin)
- ATP6V1B1 (ATPase H+ transporting V1 subunit B1)
- BHLHE41 (basic helix-loop-helix family member e41)
- C2CD5 (C2 calcium dependent domain containing 5)
- C3 (complement C3)
- CA12 (carbonic anhydrase 12)
- CAMK2N1 (calcium/calmodulin dependent protein kinase II inhibitor 1)
- CCNA2 (cyclin A2)
- CCNB1 (cyclin B1)
- CCNF (cyclin F)
- CEBPZ (CCAAT enhancer binding protein zeta)
- CILP (cartilage intermediate layer protein)
- COL8A2 (collagen type VIII alpha 2 chain)
- CP (ceruloplasmin)
- CXADR (CXADR cell adhesion molecule)
- CXCL10 (C-X-C motif chemokine ligand 10)
- DAG1 (dystroglycan 1)
- DENND2D (DENN domain containing 2D)
- DLD (dihydrolipoamide dehydrogenase)
- FANCF (FA complementation group F)
- FGFR2 (fibroblast growth factor receptor 2)
- FXYD2 (FXYD domain containing ion transport regulator 2)
- GABRP (gamma-aminobutyric acid type A receptor subunit pi)
- GAS2 (growth arrest specific 2)
- GINS1 (GINS complex subunit 1)
- GPRC5B (G protein-coupled receptor class C group 5 member B)
- HEATR1 (HEAT repeat containing 1)
- IMPDH2 (inosine monophosphate dehydrogenase 2)
- JAG1 (jagged canonical Notch ligand 1)
- KAZN (kazrin, periplakin interacting protein)
- KCTD12 (potassium channel tetramerization domain containing 12)
- KIAA0930 (KIAA0930)
- KLK10 (kallikrein related peptidase 10)
- KRT4 (keratin 4)
- KRT7 (keratin 7)
- LRIG1 (leucine rich repeats and immunoglobulin like domains 1)
- LRRC47 (leucine rich repeat containing 47)
- MARCKS (myristoylated alanine rich protein kinase C substrate)
- MCM4 (minichromosome maintenance complex component 4)
- MKKS (MKKS centrosomal shuttling protein)
- MRPL15 (mitochondrial ribosomal protein L15)
- MRPS16 (mitochondrial ribosomal protein S16)
- MRPS2 (mitochondrial ribosomal protein S2)
- MRPS35 (mitochondrial ribosomal protein S35)
- MUC16 (mucin 16, cell surface associated)
- MYH10 (myosin heavy chain 10)
- NHERF1 (NHERF family PDZ scaffold protein 1)
- NOP56 (NOP56 ribonucleoprotein)
- NR2F6 (nuclear receptor subfamily 2 group F member 6)
- PBX1 (PBX homeobox 1)
- PDGFD (platelet derived growth factor D)
- PDZRN3 (PDZ domain containing ring finger 3)
- PEG10 (paternally expressed 10)
- PLAAT4 (phospholipase A and acyltransferase 4)
- PLN (phospholamban)
- PLXNB2 (plexin B2)
- PLXNC1 (plexin C1)
- PNMA8A (PNMA family member 8A)
- PRKCD (protein kinase C delta)
- PRKDC (protein kinase, DNA-activated, catalytic subunit)
- PTGS1 (prostaglandin-endoperoxide synthase 1)
- RIN2 (Ras and Rab interactor 2)
- RNF144A (ring finger protein 144A)
- RPS4Y1 (ribosomal protein S4 Y-linked 1)
- RRS1 (regulator of ribosome synthesis 1)
- RTP4 (receptor transporter protein 4)
- SCNN1A (sodium channel epithelial 1 subunit alpha)
- SLC12A8 (solute carrier family 12 member 8)
- SLPI (secretory leukocyte peptidase inhibitor)
- SORL1 (sortilin related receptor 1)
- SPDEF (SAM pointed domain containing ETS transcription factor)
- SPON1 (spondin 1)
- SRM (spermidine synthase)
- SRPX (sushi repeat containing protein X-linked)
- TACSTD2 (tumor associated calcium signal transducer 2)
- TARBP1 (tRNA guanosine 2 -O-methyltransferase TARBP1)
- TIMM9 (translocase of inner mitochondrial membrane 9)
- TMF1 (TATA element modulatory factor 1)
- TNS3 (tensin 3)
- TOP2A (DNA topoisomerase II alpha)
- VTCN1 (V-set domain containing T cell activation inhibitor 1)
- WT1 (WT1 transcription factor)
- XBP1 (X-box binding protein 1)
- ZFPM2 (zinc finger protein, FOG family member 2)
- ZMIZ1 (zinc finger MIZ-type containing 1)

Set: LJP006 SKBR3 24H-withaferin-a-3.33
